Organism: Homo sapiens
Source: Enrichr library LINCS L1000 Chem Pert
Set type: genes differentially expressed after treatment with a drug or compound
Resource: https://clue.io/

Up-regulated or higher (118):
- ZSCAN16 (zinc finger and SCAN domain containing 16)
- FBXO9 (F-box protein 9)
- SKIC2 (SKI2 subunit of superkiller complex)
- NPRL2 (NPR2 like, GATOR1 complex subunit)
- ZNF586 (zinc finger protein 586)
- HSP90B1 (heat shock protein 90 beta family member 1)
- KLHL21 (kelch like family member 21)
- MEIS3P1 (Meis homeobox 3 pseudogene 1)
- PHGDH (phosphoglycerate dehydrogenase)
- PPP1R7 (protein phosphatase 1 regulatory subunit 7)
- APC (APC regulator of Wnt signaling pathway)
- ALDOB (aldolase, fructose-bisphosphate B)
- CD4 (CD4 molecule)
- BEX4 (brain expressed X-linked 4)
- RENBP (renin binding protein)
- ZRSR2 (zinc finger CCCH-type, RNA binding motif and serine/arginine rich 2)
- ERBIN (erbb2 interacting protein)
- BAP1 (BRCA1 associated deubiquitinase 1)
- HBB (hemoglobin subunit beta)
- DR1 (down-regulator of transcription 1)
- OGFRL1 (opioid growth factor receptor like 1)
- HEXA (hexosaminidase subunit alpha)
- EDEM3 (ER degradation enhancing alpha-mannosidase like protein 3)
- PPP1CB (protein phosphatase 1 catalytic subunit beta)
- CLEC16A (C-type lectin domain containing 16A)
- POU3F2 (POU class 3 homeobox 2)
- UBE2L6 (ubiquitin conjugating enzyme E2 L6)
- ZYX (zyxin)
- FAM149B1 (family with sequence similarity 149 member B1)
- NCR3 (natural cytotoxicity triggering receptor 3)
- SIGLEC8 (sialic acid binding Ig like lectin 8)
- C11orf71 (chromosome 11 open reading frame 71)
- ZNHIT3 (zinc finger HIT-type containing 3)
- REG1CP (regenerating family member 1 gamma, pseudogene)
- CDK4 (cyclin dependent kinase 4)
- UBE2C (ubiquitin conjugating enzyme E2 C)
- ZPBP (zona pellucida binding protein)
- ZNHIT6 (zinc finger HIT-type containing 6)
- SLC19A4P (solute carrier family 19 member 4, pseudogene)
- GJB3 (gap junction protein beta 3)
- ZNHIT2 (zinc finger HIT-type containing 2)
- APEH (acylaminoacyl-peptide hydrolase)
- PXN (paxillin)
- NTRK2 (neurotrophic receptor tyrosine kinase 2)
- ATXN2L (ataxin 2 like)
- CASKIN2 (CASK interacting protein 2)
- IMPG1 (interphotoreceptor matrix proteoglycan 1)
- FGF5 (fibroblast growth factor 5)
- MT1G (metallothionein 1G)
- MTMR7 (myotubularin related protein 7)
- MAP2K2 (mitogen-activated protein kinase kinase 2)
- AKAP8L (A-kinase anchoring protein 8 like)
- NREP (neuronal regeneration related protein)
- AASS (aminoadipate-semialdehyde synthase)
- HNRNPA3 (heterogeneous nuclear ribonucleoprotein A3)
- RFC2 (replication factor C subunit 2)
- PTK2B (protein tyrosine kinase 2 beta)
- HAX1 (HCLS1 associated protein X-1)
- COPZ2 (coat protein complex I subunit zeta 2)
- DBH (dopamine beta-hydroxylase)
- PPP1CC (protein phosphatase 1 catalytic subunit gamma)
- DOCK6 (dedicator of cytokinesis 6)
- ZNF93 (zinc finger protein 93)
- MPIG6B (megakaryocyte and platelet inhibitory receptor G6b)
- ESR1 (estrogen receptor 1)
- ZNF84 (zinc finger protein 84)
- ZNF783 (zinc finger protein 783)
- TWF2 (twinfilin actin binding protein 2)
- MSX1 (msh homeobox 1)
- PRCP (prolylcarboxypeptidase)
- PPP1R14B (protein phosphatase 1 regulatory inhibitor subunit 14B)
- ZNF839 (zinc finger protein 839)
- CYLD (CYLD lysine 63 deubiquitinase)
- CYP4F11 (cytochrome P450 family 4 subfamily F member 11)
- ITGB5 (integrin subunit beta 5)
- AP2S1 (adaptor related protein complex 2 subunit sigma 1)
- AIRIM (AFG2 interacting ribosome maturation factor)
- FNBP1 (formin binding protein 1)
- DTL (denticleless E3 ubiquitin protein ligase adapter)
- ISYNA1 (inositol-3-phosphate synthase 1)
- POLR1HASP (POLR1H antisense, pseudogene)
- PDE4DIP (phosphodiesterase 4D interacting protein)
- LDLRAP1 (low density lipoprotein receptor adaptor protein 1)
- KXD1 (KxDL motif containing 1)
- CCDC59 (coiled-coil domain containing 59)
- PKP3 (plakophilin 3)
- CAPRIN1 (cell cycle associated protein 1)
- PRPF18 (pre-mRNA processing factor 18)
- HNF4G (hepatocyte nuclear factor 4 gamma)
- DICER1 (dicer 1, ribonuclease III)
- CDH3 (cadherin 3)
- SMC1A (structural maintenance of chromosomes 1A)
- MPC2 (mitochondrial pyruvate carrier 2)
- PPIA (peptidylprolyl isomerase A)
- ADAM11 (ADAM metallopeptidase domain 11)
- AURKA (aurora kinase A)
- ZNRF4 (zinc and ring finger 4)
- ZZEF1 (zinc finger ZZ-type and EF-hand domain containing 1)
- HEMK1 (HemK methyltransferase 1, mitochondrial release factors N(5)-glutamine)
- NBR1 (NBR1 autophagy cargo receptor)
- ITGA8 (integrin subunit alpha 8)
- APOE (apolipoprotein E)
- IGHM (immunoglobulin heavy constant mu)
- PMEPA1 (prostate transmembrane protein, androgen induced 1)
- ZP2 (zona pellucida glycoprotein 2)
- FOXC2 (forkhead box C2)
- MELK (maternal embryonic leucine zipper kinase)
- JPT2 (Jupiter microtubule associated homolog 2)
- ZNHIT1 (zinc finger HIT-type containing 1)
- CIB2 (calcium and integrin binding family member 2)
- PPFIBP2 (PPFIB scaffold protein 2)
- TAF4 (TATA-box binding protein associated factor 4)
- PBX1 (PBX homeobox 1)
- TCERG1 (transcription elongation regulator 1)
- DUSP6 (dual specificity phosphatase 6)
- ZSCAN12 (zinc finger and SCAN domain containing 12)
- SDC1 (syndecan 1)
- BSPRY (B-box and SPRY domain containing)

Down-regulated or lower (79):
BMAL1, SNTB2, RECK, CALR, PIK3C3, SEC63, CNTN2, DDX3X, GZMB, ICAM3, EPHX2, TMEM243, CD3E, NUS1P3, FOXI1, ETV4, PRKCD, ABCG1, SESN1, DCTN1, CPA2, MMP1, LINC00574, ZXDC, ASH1L,
CYP4F3, PRAMEF11, ELK4, XBP1, ETF1, SGF29, CLINT1, PLS1, BIRC3, EXOC7, EYA2, PHAF1, MAPKAPK2, RAB27A, DSP, ZNF451, BCL10, SHTN1, GRM5, CLTCL1, STAT5B, IER3, BCL6, TNFAIP8, TRIM23,
SMNDC1, ANXA2P3, CHRNG, ARF1, FGF4, AP3S2, INPP5B, AOAH, APOC4, TNFRSF21, KNOP1, DPY19L2P2, LPAR2, CHAT, CCDC144A, IDUA, CCDC81, ARID5B, ANAPC5, NALF2, ZXDB, DNPH1, BRCA2, LSR, CNTN5,
IFNA2, SMARCC1, HSD17B11, WSB1

Set: CPC006 NOMO1 6H-parthenolide-10.0
